# MCF7 GANDOTINIB 10NM 24H

Organism: Homo sapiens
Source: Enrichr library Sciplex Drug Perturbation Signatures 2025
Set type: genes differentially expressed after treatment with a drug or compound
Resource: https://jaspar.elixir.no/

Up-regulated or higher (499):
GPRC5A, MLLT3, PPP1R13L, ENTREP1, TAOK1, TJP1, SACK1B, TNRC18, SLC24A3, SPTSSB, CERS4, FUBP1, MEIS1, CD9, SENP5, ATXN7, GULP1, UBE2R2, GTF2I, TMF1, H4C8, NANS, TPM4, TIMELESS, SPIDR,
SESTD1, CNOT9, FOS, PPA1, PKP4, SPATA20, ESR1, RABEP1, RAD23B, CADM1, DOCK1, HIF1A, VCL, CDPF1, IRF2BPL, SEC16A, GNA12, RMND5B, IGF1R, PAWR, SLC39A6, KMT2C, PPM1D, RPS23, HIVEP3,
ITGB5, SMYD3, RUSC2, MYL12A, ADCY1, TFF1, PTPRG, DFFA, CLIC4, KIF14, PI4KA, USP48, RB1, AKAP9, DSPP, PSME4, NPAS3, RAB3D, DAG1, ARF4, MYBL1, LDAH, STOM, EEIG1, YWHAZ,
TMEM41B, FOXJ3, SLC30A5, PRUNE2, PIGB, GTF2A1, SULF2, EIF4G1, OSTF1, GPHRA, CSNK2A2, RHPN2, CAND1, GGNBP2, RMND1, EIF2AK3, PTPN13, AFF1, YME1L1, RERE, RALGAPA1, TBC1D15, LSR, NR4A1, HOOK2,
CASK, NCOA3, NOCT, LSM14A, FGF12, ULK1, ZFP64, COG5, CD63, MBTPS1, NONO, ADGRV1, ARHGAP1, STC1, ANKRD13D, TUFT1, ABCC5, ARPC1B, POGZ, UBE2H, S100A11, COPB2, SLTM, XPNPEP3, ILF3,
NFATC2IP, USP36, OSBPL9, TRERF1, LRBA, FUS, PSMA3, PER2, SLC20A2, DENND5A, LPIN1, PPCDC, PAPSS1, AOPEP, PRLR, CENPE, PAN3, MAST4, KLHL23, KMT5B, MYO9A, DHX30, GALNT6, STX12, RRM2B,
FARS2, PDZD8, OLA1, MBNL1, TSC22D2, SF3A3, PDCD6IP, IER5L, MGP, EEIG2, SS18L1, AFTPH, CELF1, SHARPIN, MRTFA, PUM2, LNX2, LMCD1, WAPL, MAML3, NAV2, DGUOK, ELAPOR1, SFXN2, GPHN,
TPM1, DCAF6, DUSP5, SMARCC2, TUBB, ARHGAP12, PTBP2, RPRD2, TUBD1, BFAR, COBL, USP8, CTSB, RGS6, KDM5B, TSPAN12, RIPOR3, MDM2, FLVCR2, SCUBE2, MGAT5, URI1, LITAF, CEMIP2, CDC42BPA,
HECTD1, LOXL2, ELOF1, FBXO46, SRGAP1, NR4A3, ANXA2, SLC38A1, MYH9, PRAG1, ZCCHC14, ACAD10, ST8SIA6, PLXDC2, EIF4G3, PTPRA, PCLAF, CTBP2, PALLD, ATP8B2, ANXA7, BAG3, PRKCA, CST3, MIDEAS,
CDC42BPB, SOS2, TMEM64, PIK3R1, CXXC5, LRIG1, DSTN, CAPN1, ARFGEF2, DAND5, EPHA6, COMMD10, HLCS, SPRED2, HCFC1R1, CLU, CAMKMT, CRCP, ERN1, PBX1, UGCG, GRAMD1A, ZFC3H1, ADAMTS19, SLC25A16,
ZNF217, UBE2E2, IER2, GNA13, FOCAD, PRPF40A, COL4A5, NOXA1, SPECC1, RABGAP1, SNX27, SCAF8, GNPTAB, FERMT2, POGK, GSN, RAB10, ARID2, CD44, BMERB1, SMAD3, SH3BGRL, ENOSF1, SNX9, ARID1A,
UBL3, MBTD1, GFRA1, ARID4A, QARS1, TEX10, CCDC138, ASXL1, ABHD17C, LMNA, CPPED1, STAG2, RBPJ, ANKRD28, BRAF, THSD4, EMCN, FGD4, NCAM2, LMBR1, TTC3, PPP2R5A, SEPTIN9, TPD52L1, POLG2,
DPY19L3, PUM3, MAP3K1, VAV3, ZDHHC7, SLC26A2, GREB1, DDAH1, BCL2L1, LCOR, FDPS, RPL15, TMEM164, CELSR2, TULP4, ATP1B3, SOX4, LGALS3, EMP2, LRPPRC, THBS1, CCN5, DDX42, PTPRF, VMP1,
ACBD3, VPS50, FZR1, RHEB, LMBRD1, AURKA, ERRFI1, STK40, FAM13B, CASP8AP2, SLC25A33, APBB2, PDS5B, TBC1D8, B4GALT1, PCMT1, TIMP3, JAK2, TACC1, LDLR, MRPL37, BCL2L13, SFSWAP, DDHD1, TBC1D9,
MAPKAPK2, PTPRS, RPL23, ZNF75D, DSCAM, RPL37, LUC7L3, DLG5, RBMX, ARHGAP26, MLPH, STK38L, NBEAL1, UGDH, MYB, ELP2, KRT19, ZFHX3, PABPC1, CTNND2, PARN, BRWD1, SGMS1, CCNYL1, SMARCA2,
CDK14, POLR2A, TPD52, LARGE1, FAM222B, ZNF804B, MAPK8, AHNAK, ASH1L, PERP, MALRD1, EPS8, PREPL, STC2, WIPF2, MTMR6, ATP6V1D, ARHGAP24, SLC19A2, SCAF11, ARHGAP5, TYW1, GSPT1, H2AC6, SMARCA4,
PLXND1, ARSD, LARP4, GANAB, MBD5, ABHD2, OTUD7B, PARD6B, SH3BP5, HELZ, SLC25A25, PKN1, PDPK1, TBC1D2B, UVRAG, PDE8A, TRIM37, ARMC1, CRLF3, PRKAR1A, KDM3A, ANK3, MYO1D, ZNF782, KTN1,
CERS2, ALDH18A1, CAMSAP2, UBE2B, REST, EZR, TROAP, RIMS2, KIAA1549, TOB2, RLF, SDK1, THRAP3, MRTO4, SERPINA2, BASP1, SMIM14, PPP2R5E, MARVELD2, ETF1, NUMB, SYTL4, PPM1L, EPHA4, RPAIN,
AP2B1, TANC2, TENM3, CLSTN1, DIPK2A, AGR3, TIAM1, RXRA, ROCK1, ZBTB2, COL18A1, TRRAP, P4HB, GNA14, LAMP1, DRAM1, ASTN2, TBC1D12, CCNY, PRMT2, ECHDC2, TRAPPC12, SLC25A1, HIPK3, NKTR,
PPIG, TOM1L2, DLGAP5, PTPN12, TRPS1, PUM1, USP42, ESYT2, LONRF2, PRC1, CLASP2, STARD13, LTAP1, QRICH1, ACTR2, EZH2, ZNF367, FBXO42, PCBP2, ITSN2, MAGI3, NRIP1, BRD1, DCDC2

Down-regulated or lower (498):
RPL8, MAGED2, POM121C, ESYT1, MAN2C1, PIP4K2A, GON4L, RPS19, PTBP3, PLXNA4, ENO1, ZBTB35, HDHD3, BBX, BMP7, CFAP44, ANKRD11, TCF7L2, TASOR2, MAP4K4, RPL38, SNX6, RREB1, RPL6, TPR,
EEF1D, SLC7A2, NSD1, DNASE2, PTPN14, FLAD1, PSMD6, ZNF431, STAT1, SIL1, SPG11, NUDCD3, FNBP4, SCAI, RNF216, CWC27, RPL28, KDELR1, RARS1, ASAP2, ADAT1, COPE, LOC112694756, TAF15, PPM1G,
PIGL, MLLT10, DICER1, SMURF1, XPO1, CENPP, ADAR, ASAP1, TBC1D1, AREG, SCD, PLCG1, DMTF1, PRR14L, CMSS1, HM13, RPL37A, KDELR2, SPIRE1, EXT1, FOXO1, RAD51C, MBNL2, PLEC, BCL9L,
BPTF, LAMTOR4, LAPTM4A, TRAPPC9, MRPS34, BCAS3, TXNIP, TAF1, NUDT19, RSRC2, ISG15, PPIB, MED13, HLA-E, FAM168B, LYPLA1, NUP107, GLG1, COBLL1, GSK3B, IFI27, TRAP1, FAU, FANCD2, CSE1L,
HECTD4, RPS20, AGAP1, BLTP1, TRIM14, HLTF, LARP4B, OSBPL10, H3-3B, TUFM, RPS4X, MECOM, RPS14, PNISR, MCM7, MED13L, KHDC1, RAD51B, MORF4L1, ATAD2, MAU2, GRB2, AGR2, PSMD2, R3HDM1,
DCAF7, ANAPC7, RPS5, VPS35, CPSF1, RPS8, LRP8, PIK3C2A, SEC11A, DPY19L4, KRT18, PTGES2, METAP2, STRN3, LMAN1, OSBPL1A, PAPSS2, TMEM117, CHD9, BID, FMN1, DGKE, MLXIP, TCF12, CSDE1,
PWP1, GFPT1, SYTL2, BRIP1, UBE4A, POLA1, RPL7A, ELF2, CLDN3, PMEPA1, PPIP5K2, IFI6, MDM4, CTNNB1, MTSS1, PPP6R3, GPR107, EIF2S1, CDK6, MARF1, PTP4A2, CCSER1, EIF2AK2, BST2, FUBP3,
ZNF107, RPL30, EIF4G2, PPP4R3A, NPLOC4, DAGLB, FXYD3, DGKH, COX6C, SHANK2, AK1, RC3H1, BAIAP2L1, GALK2, GAPDH, CUX1, HAT1, TRPM7, EIF1, MAPK1, RPS6, NR3C1, OAS3, DOCK5, VAPB,
PHYKPL, PRDX5, CYP1B1, DTNA, KAT6B, CBL, AMBRA1, VPS72, NPNT, RPL29, PHLDA3, KHDRBS1, PDS5A, TSC22D1, FAM168A, DGCR8, B2M, ARSG, HELZ2, HSP90AB1, DIAPH3, EEF1A2, BOD1L1, DCAF10, IQANK1,
MKLN1, CLTB, CHD4, METTL8, TOMM70, MPP7, ADCY9, SMG1, APPBP2, SRSF4, NIPBL, GAN, SFPQ, BMPR2, CBX3, RAD23A, KIF5B, TRIO, COX15, ELK4, ENAH, MEAK7, PAK4, CC2D1A, UQCRQ,
SVIL, BCAS4, SYNGAP1, BRCA1, RBM3, NCKAP5, NAP1L4, G3BP1, SNRNP70, ATP5MC1, ASCC3, CHMP4B, SPPL2A, RPL35, PRSS8, YLPM1, BCLAF1, RDX, PFN1, EVL, TPT1, NRBP1, CENPK, MYO5A, YWHAB,
FOXP1, CYRIB, CCDC57, PRKCSH, ZFYVE16, VDAC2, BSG, KYNU, PHACTR2, FARP1, GSE1, ABI1, ACBD6, RPL36, HNRNPAB, ARPC3, PDXK, NEBL, MRPL13, RPLP2, CDK5RAP2, RPL27, RPS21, ANAPC16, HSPB1,
DNAJC1, CLTC, RNF213, IPO7, RPS9, JUP, INTS2, HAX1, PSMD12, LRP1B, PTEN, NIPSNAP1, ANKFY1, VPS37A, GOLGA4, ZC3HAV1, CYB561, PIAS1, NCOA6, LARP1B, USP32, SH3D19, SH3RF1, KNL1, JAK1,
TTC17, NAALADL2, EML2, PCDH7, KRT8, PCNX4, FAM193B, WIPI1, TET3, RBM4, RPS3, RHOBTB3, UBA2, SENP6, SLC16A7, GMPS, MACROD2, YARS1, ATXN2, CEP350, RNGTT, ITGB4, FLNA, MTDH, ATP9A,
SNTB2, HERC6, RPL14, PFDN4, CCND1, TUBGCP2, CPT1A, PSMC5, TET2, RPLP1, RBBP4, ADAM10, SNX5, RSRC1, RSF1, TMSB4X, ABR, STT3B, CADPS2, BDP1, MAP3K20, PHB1, SEMA3C, RPL13A, VPS13B,
TUBA1B, BRD3, SMC4, THADA, RSBN1L, CCNI, RPS11, DERL1, PKM, RPS29, FBXO28, LARP1, PCLO, MRPL30, NPEPPS, IRX3, MAP3K3, RPS18, GIGYF2, RPL9, FANCC, PTRH2, ZFP36L2, PHF14, FAM20B,
XPOT, NUCKS1, PKN2, SBNO1, TACO1, RPS10, PARD3, HS6ST3, EEA1, TMTC2, SRPK2, PPP1R12B, DOCK6, XPO6, ALG5, COX7A2, IFITM3, USP37, CHD8, TMED8, CERS6, COA1, TENT2, PPDPF, HACD2,
GOLGA2, AGO2, TNRC6A, AGO3, EFR3A, HMOX2, ALMS1, ATIC, GRIK5, WWOX, PICALM, MZT2B, PARP14, UBTF, BCAS1, HNRNPF, THOC7, RNF114, HDLBP, ACTG1, TLK2, HS3ST3A1, RBM14-RBM4, TPI1, GTPBP4,
DLG1, DIDO1, MAP4, SHISA5, FANCA, MRPL41, SLC25A26, NT5C3A, HIPK2, CD81, PRKDC, DYNC1H1, WSB1, GMDS, ARID4B, KDM3B, DST, ZNF260, SYNE2, LEO1, ATP2A2, POTEF, COX6A1, RPS2, CDKAL1,
PEAK1, LGALS3BP, FRAS1, RPN1, KIAA1671, RPS25, GSTK1, NFX1, MYO1B, NHERF1, ATP5F1B, DDB2, ZXDC, RAPGEF1, RAB21, ZNF3, TOP2B, RALGPS1, NFATC2, CLDN7, SIPA1L1, TLE1, NUP98
